Set: Pseudopelletierine
Species: Homo sapiens
Database: Enrichr library LINCS L1000 Chem Pert Consensus Sigs
Set type: genes differentially expressed after treatment with a drug or compound
Resource: https://maayanlab.cloud/sigcom-lincs/#/Download

Up-regulated or higher (246):
ACAA2, ACKR3, ACOT7, ACTC1, ADAM10, ADAM23, ADAM28, ADH5, AHCYL2, AHNAK, AK4, ANXA1, AOC1, AP1S2, ARAP2, ARB2A, ARMC1, ARPP19, ATP6V1D, AUTS2, BASP1, BCAT1, BHLHE41, BMP2, BNC2,
C1QTNF3, CA2, CAB39, CAMK2N1, CANX, CASP1, CASP2, CCNB1, CCNB2, CCND2, CD27, CD9, CDC42EP3, CDK14, CELF2, CEP55, CHI3L1, CHL1, CHP2, CLCA1, CLDN8, CLTB, CPSF6, CSRP2, CTBP2,
CTNNA1, CTSW, CX3CR1, CXCL1, CXCL14, DCSTAMP, DHFR, DHRS11, DLD, DLG5, DOK5, ECHS1, ECPAS, EGLN3, EIF3A, EIF4G1, EIF5A, ELP1, ENO2, ERBB2, EXOC5, FABP1, FABP7, FAM111A, FASTKD5,
FBN2, FCGBP, FCMR, FGL2, FHOD3, FIS1, FLI1, FOXD1, FOXG1, GAL, GBE1, GBP1, GBP2, GDI2, GLE1, GLIPR1, GNA13, GNAQ, GNG12, GOLM1, GPA33, GUF1, HAPLN1, HELLS, HEPH,
HIGD1A, HIPK3, HMG20B, HMGCS2, HNRNPAB, HOXB7, HOXC6, HSPA8, IFIT1, IGLL1, INPP5F, IPO13, ISCA1, ITGA6, ITGB7, ITM2C, JPT1, KHDRBS3, KIAA0930, KIF11, KIF20A, KLF6, KRT20, LAP3, LAPTM5,
LASP1, LGALS4, LIG1, LIMA1, LIMK2, LOXL2, LRIG1, MAP3K2, MAP7D1, MARCKS, MATN2, ME2, MED1, MME, MMP10, MMP12, MMP3, MPPED2, MRPS12, MRPS2, MRPS7, MYOF, NAT1, NCAM1, NDRG1,
NEDD4L, NLGN4X, NPIPB3, NPM1, NRCAM, NRN1, NUP85, NUSAP1, OPA1, PAEP, PCK1, PDE4B, PDZK1, PECR, PFKP, PGAM1, PIMREG, PITRM1, PLA2G2A, PLP1, PLS3, PMP2, POP5, PRIM2, PRKCA,
PRL, PSMD10, PTBP3, PTGER3, PTGS2, PTHLH, PTPRE, PTPRZ1, PUF60, RAB2A, RAC2, RBBP4, RBM34, RNF128, RNF19A, RPL10, RPRD1A, RRM2, RTN1, S100B, SAMM50, SCG2, SELENOP, SEMA3C, SHCBP1,
SLC26A3, SLF2, SNRNP25, SORBS1, SORL1, SPINK1, SPOCK1, SPON1, SPR, STUB1, SULT1C2, SYBU, TAF9B, TAGLN2, TARDBP, TBCB, TBL1XR1, TCL1A, TFF3, TGFB2, TM9SF3, TMEM176B, TMX4, TNIK, TNNT1,
TOB1, TOMM22, TRIB2, TSPO, TUBB2A, TUBB3, TUBB4B, TXNDC9, TYRP1, UCHL1, UCP2, UGT2B17, URI1, USP6NL, VAMP1, VDAC1, VOPP1, WDR7, YWHAH, ZBTB1, ZBTB20

Down-regulated or lower (248):
GCH1, KYNU, TSPAN4, MAGEA6, FRZB, TGM2, YTHDF1, PPIC, RBM47, MT1M, MICAL2, SERPINA5, ERLIN1, TNFRSF21, S100A9, KCNJ2, NINL, ELF3, CD46, IFI30, MAGEA3, DRAM1, HS2ST1, SQLE, CBFA2T3,
MSMO1, LMCD1, CRISP3, ALDH1A3, TBC1D15, MYB, TSPYL5, CHMP4A, COCH, DCN, CLEC3B, CRCT1, SORBS2, SLC19A2, TIMP3, ADIRF, OAT, SLC35A2, TSPAN13, PAMR1, SFTPD, MSX1, KRT19, MMP11, QPRT,
LTF, TACSTD2, ACTA2, PDGFC, OSBPL9, SMAGP, FAM117A, TIMP1, GGT1, G6PD, SLPI, PRAF2, ID1, ALDH1A1, PROM1, MMP7, ZNF586, CHST2, S100A8, PENK, IFITM2, S100A12, SRPRA, ASPN, EXT1,
ATP2B1, DDIT4, CRISPLD2, TESC, GABRP, PLPP3, NSDHL, LTBP1, TRIM13, AMIGO2, PDGFRA, OSR2, ALAS2, MLPH, SLC7A5, DNAJA3, WASHC4, ADIPOR1, EPCAM, MARCKSL1, MEIS2, INTS6, NR2F1, PMP22, SFTPA2,
PDGFRB, GUSB, IER5, APOD, TPSB2, SFTPC, ELF5, LDOC1, HMGCR, NPR3, MUC5B, IGFBP6, GLB1, RAMP1, MANSC1, TFPI, ACP5, FEZ1, CHRDL1, JADE3, EPS8, ANPEP, GNAS, CSTA, DUSP5,
SCGB1A1, PCSK6, ARMCX3, DKK3, HNMT, CFB, GULP1, EGFL6, HPGD, LPAR6, HBD, FGG, IFITM1, ISCU, EPHX1, CHN2, HOPX, CYP1B1, CLU, C7, CASP10, AGR2, AQP1, SERPINB1, AOC3,
NEU1, ZNF750, ADH1B, SLCO4A1, AGTR1, KRT5, BICC1, ALDH1A2, TMEM131L, RRAS2, ZGPAT, DKK1, STC2, HMGCS1, DNAJC12, NUPR1, GPX7, VEGFA, UBB, ECM1, EMP3, BCL2L1, FDFT1, MYO6, ZNF512B,
SCGB1D2, TRPM4, SLC15A2, PRSS8, PAPSS2, TGFB1, TMT1A, FOXF1, SUZ12, DHCR7, ELOVL5, MCFD2, ADCY9, PTGES, TIMM17B, MACROD1, EIF1AY, MALL, SCGB2A1, EDNRA, ETS2, MARCO, SFTPB, EIF2AK1, MOXD1,
FCN3, STXBP2, CYP51A1, PNKP, LUM, HGF, WIF1, DAP, CLGN, MAP7, KRT15, DHRS7, IL1R1, SERF2, ATP1B3, CLIC3, FOLR1, KCNN4, CHST7, GALNT7, RPN2, TPD52L2, CD302, COL6A3, FMO2,
DLK1, SLC16A4, CEACAM6, GNG11, MAGED1, LAMA5, AQP3, UXT, VEGFC, WDR13, TM4SF1, RASSF2, HSD17B12, ISYNA1, SERPINF1, GDF15, SERPINA3, GANAB, MPC1, SLC29A2, TOP1, CLDN4, HMOX1
